GSE147662 2 V 5 NICOTINAMIDE MOUSE
Mus musculus, Enrichr library RummaGEO DrugPerturbations 2025

Study: GSE147662
Set type: genes differentially expressed after treatment with a drug or compound
Resource: https://rummageo.com/

Up-regulated or higher (567):
Atrn, Cxcr4, Spc25, Psat1, Ndc1, Csf2rb, Tspoap1, Plac8, Angptl4, Cgas, Tmem150b, Acot9, Arsb, Tm7sf3, Slc29a1, H2ac20, Mms22l, Cdca7, Msantd3, Gins1, Serp1, Rrm2, Dctpp1, Tspo, Cd34,
Zbed4, Pdia6, Pstpip2, Cenpu, Ube2c, Hp, Mcm2, Papss2, Kif15, Igsf6, Kif23, Ddx28, Tm6sf1, Sh2d5, Cinp, Mrpl36, Smdt1, Dlgap5, Stt3a, Ppih, Emilin2, Nasp, Rfc4, Tiam1, Rcc1,
Armcx4, Pgd, Myo7a, Gsto1, H3c1, Clec5a, Pask, B4galnt1, Tex2, Nlrp1a, Tfdp1, Cip2a, Pola1, Palm, Gpc1, Chaf1a, Troap, Cd37, Ctsg, H2ac4, Pcdha6, Map3k15, Atad2, Ect2, H3c13,
Ncf4, Ptgr1, Kcnk12, Tmem248, Neurl1a, Clspn, Nucks1, Cenpe, Cdt1, Edem1, Neil3, Nup37, Tipin, Rad51ap1, Rgcc, Nup107, Tcn2, Ermp1, Brca1, Tyrobp, Steap3, Cry1, Ptpn7, E2f1, Mybl2,
Aatk, Alas1, Pou6f1, Nhsl2, Atp13a3, Dna2, Lgals1, Tent5a, Dtl, Cenpo, Slc16a1, Bub1b, Nucb2, Esco2, Kif18b, Epx, Kif14, Tmed2, Satb1, Cenph, KIAA0040, Entpd7, Ncf1, Anln, Rfc5,
Ercc6l, Kpna2, RNASE2, Ccdc125, Exo1, Syce2, Pmf1, Nlrc4, Trim45, Polq, Blm, Nin, Fignl1, Ncapd2, KIF4A, Ldlrad4, Pif1, Fcer1g, Ccnb2, Rfc2, Nans, Sh3bgrl3, Gins3, Cd52, Ero1a,
Lsm6, E2f8, Tfrc, Afap1, Cenpa, Taldo1, Atp1b3, Hmmr, Sec24d, Ncaph, Cenpn, Lta4h, Itgal, Cox5a, Ass1, H1f4, Adgrg3, Cks1b, Depdc1a, Runx3, Atad5, Cst7, Cldn15, Elane, Ifngr1,
Ttk, Cep55, Dok3, Bard1, Chst13, Umps, Gpsm2, Pno1, Suv39h2, Flnb, Mcm10, Ccna2, Anxa2, Selenos, Rad54l, Plk4, Mcmbp, Tdg, Nt5dc2, Ddias, Arhgap11a, Rin3, F13a1, Uhrf1, Pola2,
Rab3d, Nop9, Ung, Gins2, Rflnb, H2az1, Fancd2, Galns, Foxn2, Slc22a4, Lpo, Rnf26, Rnaseh2b, Kif2c, Cd180, Gla, Ggta1, Ulbp1, Rpa2, Fuca2, Foxm1, Dram1, Cnih1, Slpi, Plod3,
Rnpep, Chlsn, Gfi1, Ticam2, Dhfr, Kif24, Mrps14, Rgs10, Mnd1, Hmgb2, Txndc11, Sh2b2, Pole, Hyou1, Ska1, Gng12, Atp8b4, Prss57, Fam111a, Cenpk, Aunip, Wdhd1, Gpr160, Rfwd3, Cpa3,
Tifab, Med21, Cebpa, Uxt, Abcd2, Dstn, Sass6, Gria3, Bin1, Tmem97, Themis2, Uchl5, Cdk1, Tspan2, Ms4a2, Igfbp4, Shmt1, Aurka, Cenpp, Ccnb1, Kif22, Oxct1, Melk, B4galt6, Irf8,
Csgalnact2, Spns3, Prelid3b, Hdc, Topbp1, Tmed3, Fen1, Uqcrq, Eme1, Prc1, Arhgap19, Mgat5, Sec61g, Haspin, Phka2, Septin11, Ccdc88c, Otulinl, Cdc7, Kif20b, H2ac19, Rad54b, Iqgap3, Tpx2, Fgl2,
Cers6, Mtus1, Cndp2, Sapcd2, Rhog, Ap1s2, Ddost, Hmgn2, Hspa5, Hells, Sephs2, Dbr1, Lrr1, Selenoh, Spc24, Msrb1, Zfp703, Cdc45, Mrps11, Padi2, Cit, Plekhg3, Pimreg, Cd48, Parp8,
Pgam1, Cenpm, Rad51, Ezh2, Cks2, Lmnb1, Lrrc59, Nek2, Tmem170b, Tmx4, Rbl1, Gorasp2, Mthfd2, Sec23b, Tacc3, H2ax, Cdkn2c, Fbxo5, Wdr62, Gmnn, Agps, Zwilch, Man2a1, Knl1, Poc1a,
Brip1, Calr, Sele, Prg3, Ints15, Birc5, Bub1, Sdf2l1, Orc1, Anxa3, S1pr3, Rab7b, Cd53, Rpn1, Ube2a, Nrm, Nedd9, Nsl1, Plppr3, Lsm12, Lig1, Pglyrp1, Ckap2, Sell, Prr11,
Eif1ad, Dnajb11, Haus6, Aarsd1, Fanca, Tmem165, Fut7, Tedc1, Rrm1, Hrob, Clec12a, Kif11, Me2, Pkmyt1, Mlec, Ap3s1, H1f5, Racgap1, Hk3, Adap1, Cdca3, Ncapg, Usp1, Atp6ap2, Phgdh,
Magt1, Arhgef39, Tgfb1, Cdc6, Rbbp8, Chsy1, Agpat5, Il17rb, Atrnl1, P4hb, Hvcn1, Man2b1, Mis18bp1, Ccne2, Tk1, Psmd13, Slc43a3, Arhgdib, Cdc34, Fabp5, Erlin1, Galnt3, Fndc3b, Shcbp1, Abcb10,
Ska3, Idh3a, Far2, Card9, Tada2b, H1f1, Cep76, Cenpf, Dock10, Kdelr2, Gtse1, Ndc80, Prim1, Trim16, Cdc25a, Nudcd2, Rps6ka2, Mgam, Cad, Rad18, Dtx4, Chek1, Gsr, Hsd17b1, Mcm7,
Mcm6, Nkg7, Aspm, Top2a, Aurkb, Incenp, Ndufc1, Mastl, Mrpl57, Trem1, Rab44, Sec61b, Nqo2, Ubtd1, SGO2, Actr3, Dbf4, Cdca5, Atp1a3, Baz1a, Nxt1, Mpo, Mpc1, Pclaf, Ckap2l,
Dut, Tmprss3, Stil, Xylt1, Slc7a5, Wdr76, Depdc1b, Sorl1, Gapt, Kntc1, Ccnf, Naa50, Sgo1, Mad2l1, Rtn4ip1, Espl1, Mcu, Smc2, Sgms2, Ncapg2, Gfod1, Anxa6, Mcm8, Macroh2a1, Elovl5,
Chdh, Tor1a, Cdca2, Parpbp, Spag5, Kmt5a, Hck, Mki67, Tespa1, Prtn3, Cyrib, Gatm, Bsn, Mcm5, Cdk6, H2ac25, Ticrr, Cdca8, Metrn, Dnajc25, Knstrn, Tmem156, Egln3, Slc68a1, Svip,
Cotl1, Stom, Ahcy, Dusp7, Itgam, Mmgt1, Mcm4, Cnn3, Nuf2, Trip13, Plk1, Tcf19, Cds1, Timeless, Zgrf1, Pbk, Alg3, Gys1, Zfp367, Cebpe, Ogn, Bid, Impdh1, Ckap4, Asf1b,
Mrpl21, Spdl1, Ankle1, Tex30, Recql4, Timm8a1, Suv39h1, Endod1, Cdk5r1, Pcyox1l, Nusap1, Kif20a, Cycs, Pole2, Cep128, Cdc20, Trh

Down-regulated or lower (911):
2900026A02Rik, Abat, Abca1, Abca4, Abca5, Abcg1, Abcg2, Acacb, Adam22, Adamts6, Adamtsl5, Adarb1, Adcy6, Adcy9, Adgrg1, Adgrg2, Adgrl4, Adora2a, Afdn, Agpat3, Ahdc1, Ak1, Akap7, Alcam, Aldh1l1,
Aldh3a1, Alpk3, Als2cl, Amigo2, Amotl2, Ampd3, Angpt1, Ankrd33b, Anks6, Apbb1, Apbb2, Aph1b, Aplp2, Apobr, Apoe, Aqp1, Aqp9, Arhgap12, Arhgap28, Arhgap29, Arhgap5, Arhgap6, Arhgef10, Arhgef12, Arhgef17,
Arhgef25, Arhgef26, Arhgef28, Arhgef40, Arhgef5, Arhgef9, Arpin, Arrdc4, Art4, Asb4, Atat1, Atosa, Atp7b, Axl, Azin2, B3galt1, B3gnt3, B4galnt4, Bach2, Basp1, Batf2, Bcam, Bcl11a, Bcl3, Bcl9l,
Begain, Bend5, Bend7, Bex2, Bex4, Bgn, Bhlhe40, Bicdl1, Bmp1, Bmp4, Bmpr1a, Boc, Btc, C1qtnf4, C2cd4d, Ca2, Cacnb1, Cacnb2, Cadps2, Camk2d, Camkk1, Camsap3, Carmil2, Caskin2, Castor1,
Castor2, Cavin1, Cavin2, Cavin3, Cbarp, Cbfa2t3, Cbx6, Cbx7, Cc2d2a, Ccdc112, Ccdc136, Ccdc92, Ccl27a, Ccm2l, Ccser1, Cd200r1, Cd248, Cd38, Cd55, Cdc14b, Cdc42bpa, Cdc42bpb, Cdcp1, Cdk18, Cdkn1c,
Cep126, Cep170b, Cerkl, Cers4, Cfap92, Cfap96, Chad, Chrm3, Chrnb1, Chst2, Cish, Clcf1, Cldn12, Cldn5, Clec14a, Clec1a, Clec1b, Clec9a, Clip3, Cln3, Clstn1, Clstn3, Clu, Cmtm4, Cnot12,
Cnrip1, Cobll1, Col16a1, Col18a1, Col4a1, Col4a2, Coq8a, Cplx2, Cpne8, Cracd, Crebrf, Crim1, Crispld1, Csad, Csgalnact1, Ctnnal1, Ctsf, Ctso, Ctsw, Cttn, Cuedc1, Cxcl16, Cyp26b1, Cyp4b1, Cyp7b1,
Cysltr2, Cyyr1, Ddah2, Ddr1, Dennd1c, Dennd3, Dennd5b, Dip2c, Dkkl1, Dlg4, Dlg5, Dlgap4, Dlk1, Dmpk, Dmwd, Dnaaf3, Dnaja4, Dnajb2, Dnm3, Dock6, Dok2, Dsg2, Dst, Dusp1, Dusp16,
Dusp3, Dusp4, Dzip1, E2f5, Ecscr, Edar, Efcc1, Efna1, Egr1, Ehbp1, Ehd3, Eid2, Elmo3, Emcn, Eml6, Eng, Eno2, Enpp5, Eogt, Epas1, Hlf, Epb41l1, Epb41l4b, Epb41l5, Epcam, Ephb4,
Ephx1, Eps8, Eps8l2, Erg, Esam, Espn, Eva1b, Evc, Evc2, Exoc3l2, Exoc6b, Eya1, Eya2, Ezh1, F11r, F2r, F2rl3, Fads3, Fam110c, Fam131a, Fam171a1, Fam171a2, Fam171b, Fam184a, Fam219a,
Fap, Farp1, Fat1, Fbxo10, Fbxo44, Fcgrt, Fcho2, Fgd5, Fgf11, Fgfr1, Fgfr3, Fgr, Fhdc1, Fhl1, Flt3l, Fmn2, Fmo5, Fn3k, Fnbp1l, Fndc4, Foxd2, Foxo1, Fscn1, Fsd1l, Fstl1,
Fyb1, Fzd3, Fzd8, Gab1, Gabarapl1, Gabbr1, Galnt12, Gas2l1, Gas6, Gata2, Gata3, Gch1, Gcnt2, Gfi1b, Ggact, Ghrl, Gimap1, Gimap4, Gimap8, Gipc3, Glis2, Glul, Gm527, Gmnn, Gnat2,
Gng11, Gns, Gp9, Gpr162, Gpr27, Gpr4, Gpr87, Gprasp1, Gprasp2, Gprc5a, Gprc5b, Gprin2, Grik5, Grk5, Gsap, Gstt1, Gucy1a1, Hacd4, Hdac11, Heg1, Helz2, Hemgn, Herc6, Hgfac, Hid1,
Hif3a, Hivep2, Hivep3, Hmga2, Hmgn3, Hoxa10, Hoxa2, Hoxa3, Hoxa5, Hoxa6, Hoxb2, Hoxb3, Hoxb4, Hoxb5, Hoxb6, Hoxb8, Hpgds, Hspa12b, Htr2a, Ift43, Ift81, Igdcc4, Igf2, Igf2bp1, Igf2r,
Igip, Igsf10, Igsf3, Igsf9b, Ikzf4, Il17re, Il1rapl2, Il27ra, Il7, Inha, Inhba, Inka1, Inppl1, Insl3, Insl6, Insrr, Irf2bpl, Irf6, Irf7, Isg20, Itga3, Itga6, Itgb3, Itih5, Itm2a,
Itsn1, Jag2, Jak3, Jam2, Jam3, Jchain, Jund, Kbtbd11, Kcnh2, Kcnk5, Kdr, KIAA1614, Kif21a, Klf12, Klhdc7b, Klhdc8b, Klhl13, Klhl4, Krt18, Krt7, Lama4, Lama5, Lancl3, Ldhd, Letm2,
Lmcd1, Lox, Loxl3, Lpin1, Lpp, Lratd2, Lrch2, Lrrn4, Lrrc49, Lrrn1, Lsr, Ltb, Ltbp3, Ltbp4, Lurap1, Luzp1, Ly75, Lysmd2, Mab21l2, Maff, Maged1, Maged2, Mageh1, Magi2, Mamdc2,
Maml2, Mansc1, Map1b, Map9, Mapk11, Mapk12, Mapk8ip1, Mapre3, Marchf3, Marchf9, Marveld2, Mast4, Matn4, Mboat2, Mcoln2, Mdfi, Mecom, Med12l, Meis1, Meis3, Mettl27, Mfhas1, Mfng, Mfsd6, Mid2,
Mindy1, Mink1, Mllt3, Mmp14, Mmrn1, Mn1, Mnmip1, Mpdz, Mpl, Mpp2, Mpzl1, Msi2, Mtcl2, Mtss2, Mturn, Muc1, Muc3a, Mycn, Myct1, Mylk, Myo1e, Myo1d, Myo5c, Myo6, Myof,
Nab2, Nabp1, Nap1l3, Naprt, Nbea, Nckap1, Ndn, Ndrg1, Neo1, Neu3, Nfat5, Nfatc2, Nfia, Nfkb2, Nfkbia, Nfkbiz, Nhsl3, Nim1k, Nkx2-3, Nol4l, Nos1ap, Notch3, Noxa1, Npdc1, Npr2,
Nqo1, Nr3c2, Nrbp2, Nrgn, Nrip1, Nrk, Nsun7, Ntn4, Nupr1, Nwd1, Nynrin, Oas3, Obscn, Obsl1, Ocln, Ophn1, Oplah, Ormdl3, Osgin1, Osmr, Otub2, P2ry12, P2ry13, P2ry14, P3h3,
Pabpc1l2b, Pabpc4l, Padi4, Palld, Panx2, Pard3b, Pard6b, Parp12, Patj, Pbx1, Pbx3, Pcdh7, Pcdhgb4, Pclo, Pcmtd2, Pdcd1lg2, Pde1b, Pde4b, Pde9a, Pdgfd, Pdk2, Pdzk1ip1, Pear1, Per1, Pgap4,
Pgap6, Pglyrp2, Pgr, Phactr1, Phf1, Phf21b, Phlda2, Phldb1, Phlpp1, Pigp, Pim1, Pim2, Pitpnm1, Pkhd1l1, Pkia, Plaat3, Plag1, Plcl1, Pld2, Plekha5, Plekha8, Plekhg1, Plekhg2, Plk2, Plod2,
Plpp7, Plppr2, Pls3, Plscr2, Plscr4, Plxdc2, Plxna1, Plxna3, Plxna4, Plxnc1, Pm20d2, Pnck, Pnma8c, Podnl1, Podxl, Porcn, Pou6f1, Ppm1l, Ppp1r13b, Ppp1r16b, Ppp1r26, Ppp1r9a, Prdm16, Prex2, Prkaa2,
Prkag2, Prkca, Prkce, Prkch, Prkcq, Pkd2, Prkd2, Prkg1, Prmt2, Procr, Pros1, Prr15, Prr36, Prr5, Prrg4, Prrt2, Prxl2a, Psd, Ptafr, Ptger3, Ptger4, Ptgfrn, Ptgs1, Ptk2b, Ptpdc1, Ptpn14,
Ptpn21, Ptprk, Pwwp3b, Tns1, Pygm, Rab11fip3, Rab11fip5, Rab27b, Rab36, Rab40b, Rab4a, Rab6b, Rai14, Ralgds, Ramp2, Rap1gap, Rapgef4, Rarb, Rarg, Rasgef1b, Rasip1, Rassf6, Raver2, Rbfox2, Rbm11,
Rbp1, Rbpjl, Rbpms, Rbpms2, Rcn3, Rcor2, Rdh10, Rec8, Reep2, Relb, Rell2, Rgmb, Rgs1, Rhbdd2, Rhbdf1, Rhof, Rhoq, Rigi, Rilpl1, Rin2, Ripor3, Rnf122, Rnf150, Rnf24, Ro60,
Robo4, Ror2, Rora, Rorb, Rorc, Rps6ka6, Rrad, Rras, Rsad2, Rtl5, Rtp4, Rufy4, Runx1t1, Rusc2, Rxra, Ryk, S100a6, S1pr1, Sall2, Samd12, Samd9l, Sash1, Sbspon, Scarf1, Scml4, Scube3,
Sdc4, Sec14l1, Sec14l2, Selenow, Selp, Sema3e, Sema4f, Sema6c, Sema7a, Serpinh1, Sesn3, Setbp1, Sfrp1, Sgce, Sgms1, Sgsm1, Sh3bp5, Sh3glb1, Shank3, Shb, Shisa5, Shisa7, Shisa8, Shroom4, Shtn1,
Sla2, Slamf1, Slc12a2, Slc12a7, Slc14a1, Slc16a12, Slc16a2, Slc18a2, Slc22a17, Slc24a5, Slc25a27, Slc25a34, Slc27a6, Slc2a3, Slc30a4, Slc35f2, Slc41a1, Slc44a1, Slc52a3, Slc6a15, Slc8a1, Smagp, Smarca2, Smarcd3, Smim1,
Snap47, Snn, Snrpn, Snx33, Socs3, Socs5, Sorbs1, Sorbs3, Sox6, Spaca6, Spats2, Spint1, Spo11, Spred3, Src, Srgap3, Srxn1, Ssh3, St3gal1, St3gal6, Stat4, Stau2, Stk39, Stxbp1, Stxbp4,
Sult1a1, Susd3, Syde1, Syne2, Syngap1, Syngr1, Synpo, Syt11, Sytl5, Tal1, Tamalin, Tanc2, Tbc1d9, Tbkbp1, Tbxa2r, Tbxas1, Tcaf1, Tcf15, Tcf7l2, Tdrd9, Tead2, Tecpr1, Tek, Tent5c, Tert,
Tgfbr3, Tgm2, Tie1, Timp3, Tinagl1, Tjp1, Tjp2, Tlcd4, Tle2, Tm4sf1, Tmem140, Tmem150a, Tmem176a, Tmem215, Tmem271rt, Tmem63b, Tmem98, Tmtc2, Tnfrsf18, Tnfsf10, Tnfsf12, Tnfsf4, Tnfsf9, Tnip3, Tnni3,
Tns2, Tom1l1, Tpbgl, Traf1, Trib2, Trib3, Trim46, Trim47, Trim62, Trip6, Triqk, Tro, Trp53i11, Trp53inp1, Trpc1, Trpc6, Tsc22d1, Tsc22d3, Tshz3, Tspan13, Tspyl4, Ttc28, Ttc39a, Ttc39b, Ttc8,
Ttll7, Txnip, Uba7, Ube2l6, Ulk1, Unc13a, Unc13b, Unc45b, Upp1, Usp27x, Usp54, Vamp5, Vash1, Vdr, Vegfc, Vipr2, Vldlr, Vmp1, Vsig2, Vwf, Wdfy3, Wtip, Wwtr1, Xkr6, Yes1,
Ypel3, Zbtb20, Zbtb4, Zc2hc1a, Zc3h12b, Zcchc14, Zcchc24, Zdhhc1, Zfhx2, Zfhx3, Zfp2, Zfp287, Zfp354b, Zfp354c, Zfp36l1, Zfp462, Zfp467, Zfp503, Zfp521, Zfp532, Zfp57, Zfp711, Zfp827, Zfpm1, Zfr2,
Zfta, Zfyve9, Zg16, Zkscan4, Zmynd15, ZNF23, ZNF660, ZNF831
